Organism: Homo sapiens
Source: Enrichr library LINCS L1000 Chem Pert
Set type: genes differentially expressed after treatment with a drug or compound
Resource: https://clue.io/

Up-regulated or higher (82):
- ACKR3 (atypical chemokine receptor 3)
- ALDH3A2 (aldehyde dehydrogenase 3 family member A2)
- APBB2 (amyloid beta precursor protein binding family B member 2)
- ASNS (asparagine synthetase (glutamine-hydrolyzing))
- ASS1 (argininosuccinate synthase 1)
- ATF3 (activating transcription factor 3)
- ATF4 (activating transcription factor 4)
- CARS1 (cysteinyl-tRNA synthetase 1)
- CCDC92 (coiled-coil domain containing 92)
- CD52 (CD52 molecule)
- CD55 (CD55 molecule (Cromer blood group))
- CDKN1A (cyclin dependent kinase inhibitor 1A)
- CEMIP (cell migration inducing hyaluronidase 1)
- CHAC1 (ChaC glutathione specific gamma-glutamylcyclotransferase 1)
- CIAO3 (cytosolic iron-sulfur assembly component 3)
- COL8A2 (collagen type VIII alpha 2 chain)
- COMP (cartilage oligomeric matrix protein)
- CTH (cystathionine gamma-lyase)
- DDB2 (damage specific DNA binding protein 2)
- DDIT3 (DNA damage inducible transcript 3)
- EIF5A (eukaryotic translation initiation factor 5A)
- ERAP1 (endoplasmic reticulum aminopeptidase 1)
- FHL2 (four and a half LIM domains 2)
- GARS1 (glycyl-tRNA synthetase 1)
- GAS6 (growth arrest specific 6)
- GDF15 (growth differentiation factor 15)
- GRB10 (growth factor receptor bound protein 10)
- GRB7 (growth factor receptor bound protein 7)
- H2AC6 (H2A clustered histone 6)
- H2BC5 (H2B clustered histone 5)
- HAPLN1 (hyaluronan and proteoglycan link protein 1)
- IFI27 (interferon alpha inducible protein 27)
- IFI6 (interferon alpha inducible protein 6)
- IFITM1 (interferon induced transmembrane protein 1)
- IGFBP3 (insulin like growth factor binding protein 3)
- IGHM (immunoglobulin heavy constant mu)
- IL1B (interleukin 1 beta)
- INHBA (inhibin subunit beta A)
- IRF9 (interferon regulatory factor 9)
- ISCU (iron-sulfur cluster assembly enzyme)
- ISG15 (ISG15 ubiquitin like modifier)
- ISG20 (interferon stimulated exonuclease gene 20)
- ITGB1BP1 (integrin subunit beta 1 binding protein 1)
- JAG1 (jagged canonical Notch ligand 1)
- JUNB (JunB proto-oncogene, AP-1 transcription factor subunit)
- KIAA0753 (KIAA0753)
- LAMP3 (lysosome associated membrane protein 3)
- LIMCH1 (LIM and calponin homology domains 1)
- LY96 (lymphocyte antigen 96)
- MIR22HG (MIR22 host gene)
- MME (membrane metalloendopeptidase)
- MX2 (MX dynamin like GTPase 2)
- MYO1B (myosin IB)
- NARS1 (asparaginyl-tRNA synthetase 1)
- NEAT1 (nuclear paraspeckle assembly transcript 1)
- NGRN (neugrin, neurite outgrowth associated)
- NUPR1 (nuclear protein 1, transcriptional regulator)
- OGT (O-linked N-acetylglucosamine (GlcNAc) transferase)
- PCK2 (phosphoenolpyruvate carboxykinase 2, mitochondrial)
- PPP1R3C (protein phosphatase 1 regulatory subunit 3C)
- PSAT1 (phosphoserine aminotransferase 1)
- PYCR1 (pyrroline-5-carboxylate reductase 1)
- REXO2 (RNA exonuclease 2)
- RIPOR2 (RHO family interacting cell polarization regulator 2)
- RPS27L (ribosomal protein S27 like)
- RPS6KA2 (ribosomal protein S6 kinase A2)
- SARS1 (seryl-tRNA synthetase 1)
- SESN1 (sestrin 1)
- SLC7A1 (solute carrier family 7 member 1)
- SLC7A11 (solute carrier family 7 member 11)
- STC2 (stanniocalcin 2)
- TNFRSF10B (TNF receptor superfamily member 10b)
- TOB1 (transducer of ERBB2, 1)
- TRIB3 (tribbles pseudokinase 3)
- TRIM2 (tripartite motif containing 2)
- TRIM22 (tripartite motif containing 22)
- UROD (uroporphyrinogen decarboxylase)
- WARS1 (tryptophanyl-tRNA synthetase 1)
- XPOT (exportin for tRNA)
- YARS1 (tyrosyl-tRNA synthetase 1)
- ZMAT3 (zinc finger matrin-type 3)
- ZNF91 (zinc finger protein 91)

Down-regulated or lower (111):
TYMS, CDC6, LAMP5, PIMREG, CENPF, NR2F2, MKI67, NSD2, CDCA3, H2AX, NCAPG2, COL4A2, MGP, CENPA, STMN1, DTL, KIF20A, MELK, AKAP7, MYBL1, TPX2, AURKB, RBM14, CENPU, MCM2,
KIF18B, SMC4, CHEK2, RFC5, NEK2, SUV39H1, MCM3, DLGAP5, SPARCL1, KIF4A, CDC20, ASF1B, HMGB2, UBE2S, BIRC5, PTTG1, YKT6, TOP2A, MAD2L1, SPC25, FEN1, PRC1, CEP55, MCM5, SNAP25,
DBF4, SKP2, LMNB2, GPC3, CDC25A, FZD7, PLK1, ANP32E, AURKA, TRIP13, KIF14, CCNA2, NCAPH, TMEM176B, PDZK1, MYBL2, CDK1, CDKN3, UBE2C, NFIB, MCM10, MYLK, HJURP, PBK, CDC42EP4,
CIT, NCAPG, FANCI, RPS11, SLC16A3, GTSE1, FOXM1, SLC39A8, CCNF, NUSAP1, CLU, CCL19, TK1, RRM2, C7, RAB31, MCM4, GINS2, FBXO5, ZWINT, ALDH1A1, MCM7, LMNB1, NHERF1, NEIL3,
LTF, ITPR1, BUB1, EZH2, ENPP2, ARL6IP1, TACC3, H1-10, ASPM, DEPDC1, MATN2

Set: LJP005 A375 24H-dovitinib-0.37
